Gene set: CPC003 HA1E 24H-hydrocortisone valerate-10.0
Species: Homo sapiens
Database: Enrichr library LINCS L1000 Chem Pert
Set type: genes differentially expressed after treatment with a drug or compound
Resource: https://clue.io/

Up-regulated or higher (49):
EIF5A PRAMEF11 FBXO21 TAFAZZIN BTBD2 CLCNKB CD3E ADRB3 ADCY9 ACAA2 KRT5 ARFIP1 ARHGAP33 ADH5 ARHGEF18 ABHD2 DSC3 MARS1 CENPE HUNK PCLAF HUS1 TRIM13 LINC00115 DUT
ITFG2 CAPN1 PTPRF ETF1 HBB CDK10 IFI44L NTRK2 SLC5A6 CYTH1 KCNAB1 ASF1A RASGRF1 GNG5 CACTIN FKBP1A RAP2A GP9 BCL6 ARID5B ASGR2 HEMK1 ADGRG1 DCAF6

Down-regulated or lower (40):
PTPN13, STAMBP, ZBTB3, SPDL1, RETREG2, AKT1, BDH2, LHCGR, ATP6V0C, HNRNPA3, CDKN2D, BHMT2, TBKBP1, ZFAND5, RNMT, MAP2K4, IQCH, PPP1R14B, LGALS8, PPID, GNAQ, ELOC, APMAP, HLA-DRA, ADAMTS7,
PPIB, CARMIL1, PPIC, IL6ST, CD8A, CDC14B, AAK1, PGM1, NR3C1, KCNJ12, TMEM132A, HIC2, SLC30A10, ACSBG1, CNPPD1
